Set: LJP006 BT20 3H-canertinib-10
Species: Homo sapiens
Database: Enrichr library LINCS L1000 Chem Pert
Set type: genes differentially expressed after treatment with a drug or compound
Resource: https://clue.io/

Up-regulated or higher (41):
BAG3 BANK1 CTH CXCL6 DDIT4 DEFB1 EVI2B FGFR3 GJA1 GPX3 H2AC6 HERC5 HK2 HMOX1 HSPA1A HSPA6 HSPB8 HSPH1 ID1 IFI44 IFIT1 IGKV1-5 IGL IMPA2 JCHAIN
KCNJ16 LMO4 NEAT1 NPR3 NQO1 OAS1 P4HA1 PROM1 RPS4Y1 S100P SERPINA3 SLC2A3 SLC38A1 STOM TDP2 TSC22D3

Down-regulated or lower (33):
- AMIGO2 (adhesion molecule with Ig like domain 2)
- ASPH (aspartate beta-hydroxylase)
- CCNE2 (cyclin E2)
- CD36 (CD36 molecule (CD36 blood group))
- CDC25A (cell division cycle 25A)
- CDKN1A (cyclin dependent kinase inhibitor 1A)
- DUSP4 (dual specificity phosphatase 4)
- DUSP6 (dual specificity phosphatase 6)
- EGR1 (early growth response 1)
- EGR3 (early growth response 3)
- EMP1 (epithelial membrane protein 1)
- FABP4 (fatty acid binding protein 4)
- FGF9 (fibroblast growth factor 9)
- FOSB (FosB proto-oncogene, AP-1 transcription factor subunit)
- FOSL1 (FOS like 1, AP-1 transcription factor subunit)
- HBEGF (heparin binding EGF like growth factor)
- JUN (Jun proto-oncogene, AP-1 transcription factor subunit)
- JUNB (JunB proto-oncogene, AP-1 transcription factor subunit)
- MAFF (MAF bZIP transcription factor F)
- MALL (mal, T cell differentiation protein like)
- NRN1 (neuritin 1)
- PDGFD (platelet derived growth factor D)
- PDP1 (pyruvate dehydrogenase phosphatase catalytic subunit 1)
- PHLDA1 (pleckstrin homology like domain family A member 1)
- RGCC (regulator of cell cycle)
- RNASE1 (ribonuclease A family member 1, pancreatic)
- SPEN (spen family transcriptional repressor)
- TGFBR2 (transforming growth factor beta receptor 2)
- TIPARP (TCDD inducible poly(ADP-ribose) polymerase)
- TOX3 (TOX high mobility group box family member 3)
- TUBB2A (tubulin beta 2A class IIa)
- VSNL1 (visinin like 1)
- ZFP36 (ZFP36 zinc finger CCCH-type)
